Gene list: LJP005 MDAMB231 3H-PF-431396-3.33
Species: Homo sapiens
Database: Enrichr library LINCS L1000 Chem Pert
Set type: genes differentially expressed after treatment with a drug or compound
Resource: https://clue.io/

Up-regulated or higher (74):
ABAT, ADD3, CCL19, CCL21, CD24, CDH2, CEACAM6, CKB, CLIC5, COBL, CXCL13, CXCL9, CYFIP2, DDIT4, DLK1, DMAC2L, EAPP, EIF5A, ETS2, FABP1, FASTKD5, FHL1, FXYD3, FYB1, GPER1,
GSTA1, H4C3, HLA-DQA1, HLA-DQB1, HSPB8, ID1, IFT57, ITFG1, LAPTM4B, MLF1, MMP9, MPO, MT1E, MT1F, MT1G, MT1M, MT1X, NETO2, NFIL3, NPR3, NPTX2, ODC1, PDGFC, PENK, PNKP,
PRAME, PRPF40A, RGS5, RUBCNL, SEL1L3, SELENOP, SERPINE2, SESN1, SFN, SFTPC, SFTPD, SLC26A2, STOM, TATDN2, TGFBI, TNS1, TOX, TPSAB1, TPSB2, TSPAN13, TSPAN7, UGCG, VAV3, ZMYM2

Down-regulated or lower (68):
- ADM (adrenomedullin)
- SULF1 (sulfatase 1)
- NEAT1 (nuclear paraspeckle assembly transcript 1)
- DOCK9 (dedicator of cytokinesis 9)
- ADO (2-aminoethanethiol dioxygenase)
- RIN2 (Ras and Rab interactor 2)
- TLR4 (toll like receptor 4)
- ADAMTS5 (ADAM metallopeptidase with thrombospondin type 1 motif 5)
- STEAP1 (STEAP family member 1)
- EIF5 (eukaryotic translation initiation factor 5)
- SLC16A3 (solute carrier family 16 member 3)
- TMEM184B (transmembrane protein 184B)
- PDE4DIP (phosphodiesterase 4D interacting protein)
- SPINK1 (serine peptidase inhibitor Kazal type 1)
- F3 (coagulation factor III, tissue factor)
- RARRES1 (retinoic acid receptor responder 1)
- RPP38 (ribonuclease P/MRP subunit p38)
- MAFF (MAF bZIP transcription factor F)
- NUP62 (nucleoporin 62)
- PDLIM5 (PDZ and LIM domain 5)
- KYNU (kynureninase)
- RALBP1 (ralA binding protein 1)
- NUP85 (nucleoporin 85)
- TIMM9 (translocase of inner mitochondrial membrane 9)
- MUC5AC (mucin 5AC, oligomeric mucus/gel-forming)
- KLK6 (kallikrein related peptidase 6)
- CDR2L (cerebellar degeneration related protein 2 like)
- TM4SF4 (transmembrane 4 L six family member 4)
- HMGA2 (high mobility group AT-hook 2)
- ERBB2 (erb-b2 receptor tyrosine kinase 2)
- GOLGA8A (golgin A8 family member A)
- JPT1 (Jupiter microtubule associated homolog 1)
- CDC42EP4 (CDC42 effector protein 4)
- ITGB4 (integrin subunit beta 4)
- NBPF10 (NBPF member 10)
- RBM15B (RNA binding motif protein 15B)
- MID1IP1 (MID1 interacting protein 1)
- STX1A (syntaxin 1A)
- NIBAN1 (niban apoptosis regulator 1)
- SGMS1 (sphingomyelin synthase 1)
- CREB3L1 (cAMP responsive element binding protein 3 like 1)
- GPRC5B (G protein-coupled receptor class C group 5 member B)
- DUSP4 (dual specificity phosphatase 4)
- MYOF (myoferlin)
- MAL (mal, T cell differentiation protein (MAL blood group))
- TUBB2A (tubulin beta 2A class IIa)
- ANXA10 (annexin A10)
- BMP4 (bone morphogenetic protein 4)
- PHLDA1 (pleckstrin homology like domain family A member 1)
- HSD11B1 (hydroxysteroid 11-beta dehydrogenase 1)
- PTPRO (protein tyrosine phosphatase receptor type O)
- SLAMF7 (SLAM family member 7)
- FZD7 (frizzled class receptor 7)
- CAV2 (caveolin 2)
- CCNF (cyclin F)
- PLK2 (polo like kinase 2)
- DKK1 (dickkopf Wnt signaling pathway inhibitor 1)
- GGA3 (golgi associated, gamma adaptin ear containing, ARF binding protein 3)
- SNAP25 (synaptosome associated protein 25)
- ZNF451 (zinc finger protein 451)
- MET (MET proto-oncogene, receptor tyrosine kinase)
- EGR2 (early growth response 2)
- SFRP4 (secreted frizzled related protein 4)
- OSBPL3 (oxysterol binding protein like 3)
- LASP1 (LIM and SH3 protein 1)
- ABCC5 (ATP binding cassette subfamily C member 5)
- CDC25B (cell division cycle 25B)
- SMC1A (structural maintenance of chromosomes 1A)
